Set: CRCGN008_HEPG2_24H:M05
Species: Homo sapiens
Database: Harmonizome dataset Carcinogenome Chemical Perturbation Carcinogenicity Signatures
Description: 2,4-diaminotoluene 2.45 um perturbation at 24 h in HEPG2 (Carcinogenome)
Set type: small molecule perturbation
Association: gene-small molecule perturbation associations by differential expression of gene following small molecule perturbation
Measurement: gene expression by L1000 assay

Increased expression (49):
GFOD1, CBR3, PHKG2, CRTAP, INPP4B, HOXA10, HLA-DRA, EGF, LOC122526780, BIRC2, GATA3, CHN1, NMU, CCL2, MAMLD1, CNPY3, STXBP1, SRC, GPATCH8, NOSIP, EMSY, SATB1, CEP57, MMP1, SOCS2,
E2F2, IKBKE, SSBP2, UVRAG, PRKCH, ARHGDIB, CDK19, JADE2, GTPBP3, HOXA10-HOXA9, ADAT1, PKN1, MRPS10, FOS, ALG8, RNASE4, BCL10, NARS2, TMUB2, PSMB8, EBNA1BP2, BPHL, HOXA11, HOXB7

Decreased expression (37):
- CCNB1 (cyclin B1)
- ZNF586 (zinc finger protein 586)
- SLC7A5 (solute carrier family 7 member 5)
- NRIP1 (nuclear receptor interacting protein 1)
- SPAG4 (sperm associated antigen 4)
- CCNB2 (cyclin B2)
- TM9SF3 (transmembrane 9 superfamily member 3)
- FHL2 (four and a half LIM domains 2)
- HMG20B (high mobility group 20B)
- GNAS (GNAS complex locus)
- RGS2 (regulator of G protein signaling 2)
- RHEB (Ras homolog, mTORC1 binding)
- HMGCS1 (3-hydroxy-3-methylglutaryl-CoA synthase 1)
- RNF167 (ring finger protein 167)
- FIS1 (fission, mitochondrial 1)
- ACAA1 (acetyl-CoA acyltransferase 1)
- PCNA (proliferating cell nuclear antigen)
- MACF1 (microtubule actin crosslinking factor 1)
- ST6GALNAC2 (ST6 N-acetylgalactosaminide alpha-2,6-sialyltransferase 2)
- DDX3Y (DEAD-box helicase 3 Y-linked)
- HSPA8 (heat shock protein family A (Hsp70) member 8)
- RBM15 (RNA binding motif protein 15)
- CD58 (CD58 molecule)
- PSMD2 (proteasome 26S subunit ubiquitin receptor, non-ATPase 2)
- TGFB3 (transforming growth factor beta 3)
- FASTK (Fas activated serine/threonine kinase)
- LRPAP1 (LDL receptor related protein associated protein 1)
- HERC6 (HECT and RLD domain containing E3 ubiquitin protein ligase family member 6)
- ZNF671 (zinc finger protein 671)
- CTSD (cathepsin D)
- DNAJB6 (DnaJ heat shock protein family (Hsp40) member B6)
- RBM34 (RNA binding motif protein 34)
- BTK (Bruton tyrosine kinase)
- GABPB1 (GA binding protein transcription factor subunit beta 1)
- KIFC3 (kinesin family member C3)
- RPS5 (ribosomal protein S5)
- SLAMF7 (SLAM family member 7)
